Organism: Homo sapiens
Source: Enrichr library LINCS L1000 Chem Pert
Set type: genes differentially expressed after treatment with a drug or compound
Resource: https://clue.io/

Up-regulated or higher (105):
ABCA1, ACTG1, ADCY2, ADCYAP1, ADD1, ADH5, ANKRD12, ANP32A, APEH, APOB, APOE, ARHGEF15, ASRGL1, ATP11A, ATP2B3, B3GALT1, BNC2, BTF3P11, C2CD5, C5, CASKIN2, CAT, CBLL1, CCDC106, CCL25,
CCND2, CCR9, CD81, CDH3, CDHR1, CEP76, CFH, CGGBP1, CLN3, COL8A2, CPA4, CPD, CSN3, DCAF10, DCAF11, DNAH9, DNAJB4, DPM2, DRD2, DYNC2LI1, EI24, EIF1AX, EP300, EPOR, EPS8,
ERAP1, ERGIC3, ERLIN1, FBXO9, FOXRED2, GAR1, GPD2, GREM2, GRID2, GYS1, GZMH, HDC, HEG1, HEMK1, HEY1, HSD17B11, IDUA, JUN, KCNJ5, KCNN4, MAIP1, MNAT1, MPC2, MVB12B, NPBWR2,
ODR4, PKP3, PLCE1, PMM2, PMP22, POLD4, POLR1HASP, PPARG, PRKAG2, RARB, RBM15B, REEP5, RRP8, SLC27A3, SMC1A, SNCA, STX1A, SYNGR3, TCERG1, TRIM13, VAV3, ZNF839, ZNF84, ZNF93, ZNHIT1,
ZNRF4, ZP2, ZPBP, ZRSR2, ZZEF1

Down-regulated or lower (75):
ABCD3, ACAD8, ACTR5, ADAMTS7, ADGRE5, ADK, ADRB2, ALDH4A1, AMH, AMOT, APAF1, ARHGAP28, ARL1, ARL6IP1, ATOX1, ATP5MJ, ATP8B4, B4GALT7, BBLN, CA12, CACNA1I, CALU, CCL8, CDC14B, CDK2,
CENPA, CIAPIN1, CLPX, CLTA, CMA1, CNOT6, COL5A1, CR2, CTNNA1, CTTN, CYP1A1, DCAF8, DNAJC9, DOCK9, EAF2, EGFL6, ENPP1, FBN1, FKBP4, GGA2, GLRX3, GMNN, H2BC8, IFNA2, IFT81,
IL16, ITCH, ITGA2B, ITGB5, KCND3, KIAA0509, KRT31, LCN2, LOC644450, LSR, MAPKAPK2, MPP3, NUP133, OXCT1, POLG2, PPP2R5D, PRLH, PRR16, PRUNE1, PSMD10, PTPRC, SMYD3, TIMM17B, ZSCAN18, ZSCAN2

Gene set: CPC006 HT29 24H-BRD-K94325918-10.0
